Gene set: CPC004 HCC515 6H-mitomycin c-10.0
Species: Homo sapiens
Database: Enrichr library LINCS L1000 Chem Pert
Set type: genes differentially expressed after treatment with a drug or compound
Resource: https://clue.io/

Up-regulated or higher (104):
- AICDA (activation induced cytidine deaminase)
- ALOX12 (arachidonate 12-lipoxygenase, 12S type)
- AMDHD2 (amidohydrolase domain containing 2)
- ANO10 (anoctamin 10)
- ANXA11 (annexin A11)
- AP2S1 (adaptor related protein complex 2 subunit sigma 1)
- APLNR (apelin receptor)
- APOE (apolipoprotein E)
- ASRGL1 (asparaginase and isoaspartyl peptidase 1)
- ASS1 (argininosuccinate synthase 1)
- ATG9A (autophagy related 9A)
- BAP1 (BRCA1 associated deubiquitinase 1)
- BCLAF1 (BCL2 associated transcription factor 1)
- BFSP2 (beaded filament structural protein 2)
- BTF3P11 (basic transcription factor 3 pseudogene 11)
- C11orf71 (chromosome 11 open reading frame 71)
- C2CD5 (C2 calcium dependent domain containing 5)
- C5 (complement C5)
- CACNA1D (calcium voltage-gated channel subunit alpha1 D)
- CACNG4 (calcium voltage-gated channel auxiliary subunit gamma 4)
- CALD1 (caldesmon 1)
- CAPN10 (calpain 10)
- CASP10 (caspase 10)
- CCDC59 (coiled-coil domain containing 59)
- CCL25 (C-C motif chemokine ligand 25)
- CCR9 (C-C motif chemokine receptor 9)
- CD44 (CD44 molecule (IN blood group))
- CD7 (CD7 molecule)
- CDC14A (cell division cycle 14A)
- CEP104 (centrosomal protein 104)
- CEP164 (centrosomal protein 164)
- CHD8 (chromodomain helicase DNA binding protein 8)
- CNOT8 (CCR4-NOT transcription complex subunit 8)
- COPZ2 (coat protein complex I subunit zeta 2)
- CREB3L1 (cAMP responsive element binding protein 3 like 1)
- CUL5 (cullin 5)
- DCLK1 (doublecortin like kinase 1)
- DICER1 (dicer 1, ribonuclease III)
- DNAAF2 (dynein axonemal assembly factor 2)
- DPAGT1 (dolichyl-phosphate N-acetylglucosaminephosphotransferase 1)
- DSCC1 (DNA replication and sister chromatid cohesion 1)
- DSN1 (DSN1 component of MIS12 kinetochore complex)
- DYNC1LI1 (dynein cytoplasmic 1 light intermediate chain 1)
- DYNLL1 (dynein light chain LC8-type 1)
- EDEM3 (ER degradation enhancing alpha-mannosidase like protein 3)
- EED (embryonic ectoderm development)
- EGFR (epidermal growth factor receptor)
- EPHX2 (epoxide hydrolase 2)
- FAM13A (family with sequence similarity 13 member A)
- FBXL12 (F-box and leucine rich repeat protein 12)
- FBXL6 (F-box and leucine rich repeat protein 6)
- FBXO9 (F-box protein 9)
- FGA (fibrinogen alpha chain)
- GALNS (galactosamine (N-acetyl)-6-sulfatase)
- GCFC2 (GC-rich sequence DNA-binding factor 2)
- GLP2R (glucagon like peptide 2 receptor)
- GPC1 (glypican 1)
- GPR107 (G protein-coupled receptor 107)
- GTF2E2 (general transcription factor IIE subunit 2)
- GULP1 (GULP PTB domain containing engulfment adaptor 1)
- GZMH (granzyme H)
- HEBP1 (heme binding protein 1)
- HEMK1 (HemK methyltransferase 1, mitochondrial release factors N(5)-glutamine)
- HLF (HLF transcription factor, PAR bZIP family member)
- HLTF (helicase like transcription factor)
- HNF4G (hepatocyte nuclear factor 4 gamma)
- HOMER2 (homer scaffold protein 2)
- HOXA10 (homeobox A10)
- HSPA13 (heat shock protein family A (Hsp70) member 13)
- HSPH1 (heat shock protein family H (Hsp110) member 1)
- HYMAI (hydatidiform mole associated and imprinted)
- IL6ST (interleukin 6 cytokine family signal transducer)
- ITGA4 (integrin subunit alpha 4)
- KCNJ12 (potassium inwardly rectifying channel subfamily J member 12)
- KCNK7 (potassium two pore domain channel subfamily K member 7)
- KHDC4 (KH domain containing 4, pre-mRNA splicing factor)
- KIF18B (kinesin family member 18B)
- LAP3 (leucine aminopeptidase 3)
- MARCHF6 (membrane associated ring-CH-type finger 6)
- MNAT1 (MNAT1 component of CDK activating kinase)
- NXT1 (nuclear transport factor 2 like export factor 1)
- OPLAH (5-oxoprolinase, ATP-hydrolysing)
- OXA1L (OXA1L mitochondrial inner membrane insertase)
- P2RY2 (purinergic receptor P2Y2)
- PDE4DIP (phosphodiesterase 4D interacting protein)
- PLCB3 (phospholipase C beta 3)
- PLPBP (pyridoxal phosphate binding protein)
- PPP1R17 (protein phosphatase 1 regulatory subunit 17)
- PRCP (prolylcarboxypeptidase)
- PSMA2 (proteasome 20S subunit alpha 2)
- PTPN21 (protein tyrosine phosphatase non-receptor type 21)
- PTPN6 (protein tyrosine phosphatase non-receptor type 6)
- PTPRF (protein tyrosine phosphatase receptor type F)
- PWP1 (PWP1 homolog, endonuclein)
- REG1CP (regenerating family member 1 gamma, pseudogene)
- SLC27A3 (solute carrier family 27 member 3)
- TLCD3A (TLC domain containing 3A)
- TRIM13 (tripartite motif containing 13)
- UBE2C (ubiquitin conjugating enzyme E2 C)
- UBQLN2 (ubiquilin 2)
- UTP14A (UTP14A small subunit processome component)
- VWA7 (von Willebrand factor A domain containing 7)
- ZNF287 (zinc finger protein 287)
- ZNF821 (zinc finger protein 821)

Down-regulated or lower (159):
ING1, CIZ1, ZRSR2, CRYGC, AGK, RUVBL1, ZNF493, ALDH9A1, EPAS1, POLR1HASP, ANGEL2, COQ8A, PRUNE1, MISP, IDUA, FAM184A, CLDN18, ABR, ZNHIT3, IQCH, LRP3, UGCG, INF2, SGF29, PXN,
COPS8, PPID, GJA5, ADCY9, DDR1, KLK13, TBPL1, KCNQ2, GRIN1, ARHGAP1, GTF3A, TAFAZZIN, ZNF79, CD164, EIF2AK1, ARID4B, ZNRF4, APOBR, KIF2C, ERG28, DNPH1, CYP2R1, PRL, AGPAT1, PRR5,
CDY1, COMMD4, BRD4, RASGRP2, ZNHIT2, ALDH3B1, PTPN13, FTSJ1, LINC01565, CCDC15, ZSCAN12, C2, IFRD1, HOXC10, ARFIP2, ADAM17, ATP6V0C, COMT, GPAA1, CYP3A43, ADK, EIF1AX, AKTIP, ANK2, GNG5,
DEFB1, AAK1, ASCL1, AMPD1, ANK1, CYB5B, DPY19L2P2, IGF1R, ARF4, PCM1, CTSE, FZD2, MYO10, GATA2, ZPBP, CNOT7, APOA1, RBKS, GLRX, SKIC2, GSTZ1, EFCAB11, CAMK2B, DTX2, ZNHIT6,
NR3C1, DENR, ZNF93, KNOP1, FCER2, CD63, EYA2, ADRA1A, CHRNG, ZNF787, CD36, ZZEF1, FUT9, GJD2, IFNGR1, AGPAT3, DAXX, ZSCAN16, APOOL, GFPT1, DIDO1, H2BC8, ZFAND5, CTRB2, ZNHIT1,
BMAL1, ZP2, FKBP1A, ZYX, GABRR2, ZNF839, ANXA2P2, AMPD2, AMIGO2, ALDOA, XBP1, L1CAM, GPRASP3, BTF3, CRYGB, ACTG1, CDH6, EHD1, ATP2C1, ADM, DNASE2, IL17RC, MTCL1, AGPAT4, COL4A3,
CLEC1B, ZNF783, LARP1, ANAPC13, NR3C2, DCUN1D2, KCNK15, CTNNAL1, BEGAIN
